# CRCGN015_MCF10A.WT.HP_24H:J21

Organism: Homo sapiens
Source: Harmonizome dataset Carcinogenome Chemical Perturbation Carcinogenicity Signatures
Set type: small molecule perturbation
Association: gene-small molecule perturbation associations by differential expression of gene following small molecule perturbation
Measurement: gene expression by L1000 assay

simazine 11.34 um perturbation at 24 h in MCF10A.WT.HP (Carcinogenome)

Increased expression (15):
C2CD2 STAP2 PPP1R13B ARID5B TSEN2 RPL39L MAMLD1 MSRA CASP5 RAB3B ZNF248 SLC30A4 CDH8 EPHX2 APOL3

Decreased expression (12):
UFM1 TUBB6 SLC5A6 PPIC ITGAE BASP1 SCYL3 MPC2 CLPX SLC19A2 SGCB P2RX5
